CPC015 ASC 24H-ezetimibe-10.0
Homo sapiens, Enrichr library LINCS L1000 Chem Pert

Set type: genes differentially expressed after treatment with a drug or compound
Resource: https://clue.io/

Up-regulated or higher (32):
ALDH7A1, CCDC86, CDC20, CDH3, CDK10, COPS7B, CTRB2, CTTN, CYP2R1, DLD, DTNA, DUSP6, ECEL1, EXT1, GMNN, HUS1, IQGAP1, KLF9, L1CAM, MOCS2, MT1G, MTA1, NRSN2, PEBP1, PLPBP,
PPFIBP2, PRAF2, PTMA, RC3H2, TCF3, XK, ZNF821

Down-regulated or lower (35):
- ABCF3 (ATP binding cassette subfamily F member 3)
- ADAP2 (ArfGAP with dual PH domains 2)
- ADCK2 (aarF domain containing kinase 2)
- ADGRB3 (adhesion G protein-coupled receptor B3)
- ADM (adrenomedullin)
- APMAP (adipocyte plasma membrane associated protein)
- APOC4 (apolipoprotein C4)
- ASGR2 (asialoglycoprotein receptor 2)
- ASH1L (ASH1 like histone lysine methyltransferase)
- ASPH (aspartate beta-hydroxylase)
- ATP6V0A2 (ATPase H+ transporting V0 subunit a2)
- BLK (BLK proto-oncogene, Src family tyrosine kinase)
- BRCA2 (BRCA2 DNA repair associated)
- CASKIN2 (CASK interacting protein 2)
- CCL5 (C-C motif chemokine ligand 5)
- CDC14B (cell division cycle 14B)
- CHKA (choline kinase alpha)
- CLDN7 (claudin 7)
- CNTNAP1 (contactin associated protein 1)
- COL10A1 (collagen type X alpha 1 chain)
- DOCK9 (dedicator of cytokinesis 9)
- EVA1B (eva-1 homolog B)
- FAM135A (family with sequence similarity 135 member A)
- FBXL12 (F-box and leucine rich repeat protein 12)
- FOS (Fos proto-oncogene, AP-1 transcription factor subunit)
- GABRA4 (gamma-aminobutyric acid type A receptor subunit alpha4)
- GHR (growth hormone receptor)
- GP2 (glycoprotein 2)
- HLA-DRA (major histocompatibility complex, class II, DR alpha)
- HNRNPL (heterogeneous nuclear ribonucleoprotein L)
- MAPK9 (mitogen-activated protein kinase 9)
- NALF2 (NALCN channel auxiliary factor 2)
- NTRK2 (neurotrophic receptor tyrosine kinase 2)
- TMEM230 (transmembrane protein 230)
- ZNF79 (zinc finger protein 79)
